Organism: Rattus norvegicus
Source: Enrichr library DrugMatrix
Set type: genes differentially expressed in rat or human cells and tissues after a compound
Resource: https://ntp.niehs.nih.gov/drugmatrix/

Up-regulated or higher (310):
Psmc2, Dusp2, Emc3, Slc7a7, Cdc50a, Ndel1, Dusp7, Fbxo22, Ezr, Bri3, Alas2, Dnaja2, Ndufs7, Ethe1, Dazap1, Agxt2, Mrpl30, Herpud1, Atp6v1c1, Arl6ip5, Rapgef5, Rab11fip5, Plekhb2, Mrps9, Slc22a12,
Tsku, Hdip1, Akr1a1, Gstp1, Lamtor2, Ndufs2, Mrps35, Ube2z, Sars1, Tagln, Ndufb10, Glb1, Tuba1b, Rhbdf1, Acadl, Pfdn1, D2hgdh, Litaf, Folr1, Canx, Fkbp5, Acat1, Trim28, Rmdn3, Adh1c,
Rarres2, Eci3, Agtrap, Srsf5, Perp, Srxn1, Nr0b2, Palm2akap2, Oser1, Nit1, Cxcl12, Hmgn1, Thnsl2, Tsen34, Slc38a3, Kgd4, Itm2c, Rtcb, Oxa1l, Acads, Eif4e2, Gpx3, Nnt, Unc5a, Dohh,
Gdi2, Slc25a45, Odc1, Tsc22d3, Gspt1, Ugdh, Rab5if, Csrp1, Stard10, Gclc, Rnasek, Dgkg, Septin2, Cnpy3, Glul, Pecr, Prelid1, Tnfrsf12a, Slc7a9, Abtb2, Plac8, Clp1, UGT1A6, Rad23b, Zfp354a,
Mpst, Tubb4b, Nat8f3, Hmga2, Atp5mc1, Uap1l1, Suclg1, Smagp, Gadd45a, Rin2, Anxa5, Slc25a33, Gstt3, Tpt1, Psmd3, Use1, Haao, Fhl1, Ctbp1, Cfl1, Dcxr, Tagln2, Fam20c, Gatm, Comt,
Ppcs, Cltc, Crb3, Ybx3, Rbbp7, Stmn1, Kti12, Tnfsf12, Pdk2, Slco1a8, Nr1d2, Rfk, Maf1, Snx5, Gldc, Mgst1, Hpn, Bsg, Mif, Rhoa, Gstm1, Gsta3, Ppp1ca, Ctsl, Slc25a10, Gclm,
Akr1b15, Ldhb, Uhrf2, Crat, Ak4, Calb1, Larp4b, Plbd2, Tnc, Trir, Arrdc1, Ppp1r1b, Ltap1, Galm, Tmem126a, Usp2, Cldn3, Phb2, Mgp, Rnf181, Rnf5, Atp5f1d, Ndufaf8, Nop10, Fam111a,
Lactb2, Me1, Tmem256, Ccng1, Ankrd37, Ppfia4, Rps17, Wbp2, Igfbp3, Etfb, Fth1, Aldh6a1, Tmbim6, Gamt, Ipmk, Coa5, Cdip1, Echs1, Mbd3, Rps3a, Pxmp4, Uso1, Aadat, C7h8orf82, Atp5f1c,
Etf1, Pabir1, Rpsa, Sypl1, Eef1b2, Cipc, Ssr2, Mrps12, Tmed2, Ephx1, Serf2, Klf9, Plpbp, Mpp1, Hspa8, Chchd3, Pgrmc1, Clta, Cib1, Nherf1, Micos10, Kcna2, Ube2b, Lsm14a, Rps15,
Ca2, Eif5, Vps51, Rdh16, Epcam, Eif3g, Acta2, Arid2, Khk, Atp5f1a, Ltv1, Tacr1, Tmcc2, Tst, Selenbp1, Ephx2, Cyp4a8, Eps8, Cnot8, Pef1, Chd1l, Cldn7, Atp6v0b, Crem, Ntmt1,
Grhpr, Sparc, Prph, Ptpn11, Lyplal1, Arf4, Per1, Nqo1, Slc38a2, Pacsin2, Prpsap2, Tmem205, Psma1, Acadvl, Anapc11, Mrpl16, Slc48a1, Wdfy1, Ing4, Abcc4, Prxl2b, Clybl, Akr7a3, Scoc, Copg1,
Myh9, Tomm20, Hprt1, Pck1, Cryab, Hoga1, Psmb4, Cul3, Lypla1, Kiaa1191, Rab29, Popdc2, Eif4a1, Umod, Ube2l3, Rpl39, Fam76a, Ncaph2, Arhgdib, Prdx1, Selenop, Cstb, Gsr, Cyp1a1, Cyb5a,
Btbd2, Fuca1, Tmem252, Tpm4, Ehhadh, Msrb1, Ppp2cb, Kifap3, Abhd14a

Down-regulated or lower (290):
Abcc1, Acad8, Acadm, Acly, Acsl4, Acsm2, Acss2, Acy1, Adamts1, Agrn, Aifm1, Amfr, Ankrd10, Ankrd13c, Anxa1, Apcs, Apoe, Apoo, Arl1, Aspa, Atp1b1, Atp5mc3, Atp5pb, Atp5po, Atp6ap2,
Atp6v0e2, Atp6v1a, Atp6v1f, Banf1, Bend5, Bmal1, Btf3, Btg2, Calm2, Calm3, Cbs, Ccl6, Ccni, Ccnl1, Ccnt2, Cd63, Cd74, Cdc42, Cdhr5, Cela1, Ces1c, Cggbp1, Chmp5, Churc1, Ciapin1,
Cidea, Cisd1, Cisd3, Clk4, Clns1a, Clpx, Cltrn, Cmc1, Cnot2, Cog2, Col4a5, Copa, Cops2, Cops4, Cops9, Copz1, Cox7b, Cpd, Crtap, Ctsh, Cx3cl1, Cxxc5, Cycs, Cyp2e1, Dao,
Ddx6, Defb1, Degs1, Dio1, Dlc1, Dpp7, Dram2, Dstn, Dus1l, Dynll1, Eif4g2, Enpep, Faap24, Fabp4, Fahd2a, Fam98b, Fat1, Fbln5, Fh, Fmc1, Fmo1, Fn3k, Furin, G0s2, G6pc1,
Gabarap, Gc, Gfm1, Ggh, Glod5, Gpn1, Gprc5c, Grn, Gsta2, Hao2, Hbs1l, HIST1H4B, Hnmt, Hnrnpk, Hnrnpm, Hrg, Hsd11b2, Hspa4, Hspa5, Hspe1, Iah1, Ibsp, Id2, Igfbp5, Immt,
Inmt, Irf2bpl, Irf7, Kank1, Kctd6, Kdelr2, Klc1, Pnp, Krt7, Lamp1, Ldha, Lgals3bp, Lmbrd1, LOC103690178, LOC302085, LOC690109, Lrp2, Lrpap1, Lrpprc, Macroh2a1, Maf, Manba, Map3k12, Map4k3, Marcks,
Mccc1, Mdh1, Mpc1, Mrfap1, Mrpl27, Mrpl52, Msl2, Mtarc2, Mxd4, Ndrg1, Ndufb8, Nedd8, Nek7, Niban2, Nid2, Nlrp6, Nme2, Notch2, Nr2f2, Nrep, Nudt18, Nudt7, Ogt, Osbpl9, Osgin1,
Pah, Pan3, Pcca, Pccb, Pdia3, Pdpk1, Pfdn5, Pgam1, Pgk1, Pgp, Pitpnb, Pklr, Plat, Plpp3, Pnrc1, Polr2f, Polr2g, Ppfibp1, Pqbp1, Prp2, Psat1, Psmb3, Psmd2, Psme1, Psph,
Pts, Pttg1ip, Puf60, Rack1, Rassf5, Rbis, Retsat, RGD1561181, RGD1564906, Rheb, Rmi1, Rnaset2, Rnpep, Rpl10, Rpl23, Rpl32, Rpl6, Rps10, Rps11, Rps6, RT1-Da, Samm50, Sdcbp, Sdhd, Secisbp2l,
Selenof, Septin4, Sert1, Sertad2, Slc19a1, Slc22a1, Slc22a18, Slc25a30, Slc29a3, Slc31a2, Slc35b3, Slc3a1, Slc45a3, Slc4a4, Slc6a18, Slc7a12, Slco1a1, Smad5, Smpd1, Snrpel1, Snw1, Sostdc1, Spp1, Spp2, Sptbn1,
Sptlc1, St3gal6, Stt3b, Sub1, Swi5, Tbca, Tff3, Tgoln2, Thap3, Thap4, Timm10, Tmed7, Tmem134, Tmem14c, Tmem50a, Tmem50b, Tmlhe, Tmpo, Tns1, Tpcn1, Trim35, Tspan1, Tspan3, Txndc15, Txnip,
Tyrobp, Ucp1, Upb1, Urod, Uty, Vdac2, Vdac3, Vps25, Wipf1, Wsb2, Xpo7, Xylb, Zfand6, Zfp36l1, Zfp36l2

Gene list: 2-Nitroanisole-740 mg/kg in CMC-Rat-Kidney-5d
